Organism: Homo sapiens
Source: Enrichr library Sciplex Drug Perturbation Signatures 2025
Set type: genes differentially expressed after treatment with a drug or compound
Resource: https://jaspar.elixir.no/

Up-regulated or higher (500):
ABCA3, ABCB8, ABHD8, ABI1, ABL1, ABL2, ABO, ACTN4, ACTR3C, ACVR1, ADAM17, ADAMTS14, ADCY7, ADGRL1, ADGRV1, ADNP, AFDN, AGAP1, AGO3, AGPAT3, AHI1, AIG1, AKAP9, ALDH1A2, ANK3,
ANKS3, ANP32A, ANTXR2, ANXA11, ARHGAP12, ARHGAP6, ARL15, ARL5A, ARMC8, ARRB1, ASPH, ASXL2, ATG13, ATP11C, ATP5MC3, ATP6V0A1, ATP6V1A, ATRX, ATXN2, BACH2, BAZ2B, BBX, BCAT1, BCL2L2-PABPN1, BIRC6,
BLVRA, BMP2K, BMPR2, BPTF, BRWD1, BTBD7, BTF3L4, CALCOCO2, CAMKMT, CCDC12, CCDC57, CCNI, CCNY, CCT8, CD2AP, CDK13, CDK19, CDK5RAP2, CDK8, CEP350, CEP44, CFAP70, CHD6, CHD8, CHORDC1,
CHPT1, CLIC4, CLNS1A, CLOCK, CMIP, CNOT2, CNST, COG5, COLGALT2, COQ10B, COX10, COX6B1, COX7A2L, CPEB1, CPEB3, CPED1, CPPED1, CREB1, CREM, CRKL, CRPPA, CSTPP1, CTNNA1, CUL5, CUX1,
CYRIB, CYSTM1, DCAF6, DCP2, DCTN4, DCUN1D4, DDX1, DDX5, DHCR7, DIP2B, DMXL2, DNAJC2, DNAJC6, DOCK2, DPP9, DYNC2I1, EEF2, EEF2K, EHBP1, EIF2AK4, EIF2B3, EIF3E, EIF4G3, EIF5B, ELAVL1,
ELP4, ENSA, EPB41, EPS15L1, ERBIN, ERCC4, EXOC6, EXOSC10, EYA3, EZR, FAM117A, FAM78A, FASTKD1, FBXL20, FBXO34, FBXW8, FER, FERMT3, FLNC, FLVCR1, FOXK1, FRMD8, FRYL, FYCO1, FYN,
GABRG3, GALE, GALNT10, GALNT5, GAPVD1, GBE1, GCNT2, GDI2, GIT2, GLMN, GLYR1, GNPDA1, GOLGA2, GOLPH3, GPC5, GPHN, GRAMD1A, GSTK1, GTF3C1, HADHA, HDAC2, HDAC9, HECTD4, HELZ, HM13,
HMOX2, HNRNPC, HPCAL1, HS2ST1, HSPA9, ICE2, IFNGR2, ILF2, INPP4A, INTS4, INTS9, IPO11, IQCE, ITCH, ITGA5, ITGB1, KAT6B, KAZN, KDM1B, KDM2B, KDM4B, KDM5C, KIF2A, KIF5B, KIFAP3,
KLHL20, KMT2E, KRT18, LAMB1, LAMTOR4, LASP1, LATS1, LEPROT, LIMA1, LLGL2, LMBRD1, LNPK, LRP10, LRP6, LRRFIP1, LRRFIP2, LTBP1, LUZP1, MACROD1, MAML2, MAP2K2, MAP3K1, MAP3K5, MAP4K3, MARCHF3,
MARCHF6, MARCKSL1, MBNL1, MDN1, MECR, MED24, MEF2A, MEGF9, MESD, MICAL2, MICAL3, MICU1, MIGA1, MINK1, MKRN1, MLXIPL, MMS22L, MOB1B, MON2, MRTFA, MTHFD1L, MYO18B, MYO1D, MYO1F, MYO9B,
N4BP2L2, NAP1L4, NBAS, NBEAL1, NCOR1, NDUFV3, NEBL, NECTIN2, NELFB, NEMF, NF1, NFAT5, NFE2L2, NKTR, NLRP1, NOL9, NOSTRIN, NR6A1, NUP160, NUP62, ORAI2, OSBPL6, OSBPL9, P2RX1, PACS1,
PAPOLA, PCBP2, PCED1B, PCM1, PCMTD1, PDE3B, PDLIM1, PDS5B, PDSS2, PEAK1, PFKFB4, PHF21A, PHF6, PHGDH, PHIP, PHKA2, PHTF2, PI4KA, PIP4K2A, PLCL1, PLD3, PLIN3, PLOD1, POLR3A, POLR3G,
POM121, POTEF, PPCDC, PPIL2, PPIL3, PPIP5K1, PPP1R9B, PPP3CB, PPP6R2, PRKACB, PRKAR1B, PRKRA, PRPF3, PSMD13, PSMD5, PSMD8, PTDSS1, PTH2R, PTPN4, PTPRJ, R3HCC1L, R3HDM2, RAB10, RAB11FIP1, RAB11FIP2,
RAB6A, RABGAP1L, RAD51B, RAP1A, RAPGEF1, RBM39, RCL1, RELN, RERE, RESF1, RHAG, RHOBTB3, RIC1, RICTOR, RLF, RNF10, RNF11, RNF138, RNF144A, RNF214, RNF38, ROCK2, RORA, RPL12, RPS21,
RPS6KC1, RPS9, RSBN1, SAMD4A, SAMD8, SAMSN1, SAR1A, SASH1, SBF2, SCAND3, SCARB1, SCFD1, SCFD2, SCMH1, SCN9A, SEC14L1, SEC16A, SEC23IP, SEC61A1, SELENOF, SELENOI, SEMA4B, SEPTIN11, SEPTIN6, SEPTIN9,
SETD2, SF3A1, SFMBT2, SH3GL3, SIK3, SIMC1, SLC22A23, SLC35E3, SLC44A5, SLCO2B1, SND1, SORBS1, SORCS1, SORT1, SOX6, SPIDR, SPIRE1, SPPL2A, SQLE, SRRM1, SSH1, SSR2, SSRP1, ST6GAL1, STAT5B,
STIM1, STK24, STRN3, STX3, STX7, SULT1A2, SUSD1, TALDO1, TANGO2, TAOK3, TARS1, TBC1D23, TBCK, TBL1XR1, TBP, TCF12, TCF7L2, TDG, TEAD1, TESK2, TFDP2, TFPI, THAP4, THOC2, THRB,
TIMM23, TJP2, TM9SF3, TMC6, TMCC1, TMEM165, TMEM273, TMEM63B, TMEM94, TMSB10, TNFAIP8, TNFRSF1B, TNIK, TOP2B, TOP6BL, TOX4, TPD52L1, TRAPPC8, TRIM27, TRIM33, TRPC4AP, TSLIG1, TSPAN5, TTBK2, TUBD1,
TULP4, TXNRD2, UBAC2, UBAP1, UBE2B, UBE2H, UBE2O, UBE3D, UBN2, UBR1, UBR3, UBXN7, UHMK1, USP12, USP45, USP8, VAPA, VASP, VCL, VEZT, VPS13B, VPS8, WARS1, WDFY3, WDR37,
WNK1, WSB1, WTAP, XIAP, XPO6, XPO7, XPR1, ZC3H4, ZC3H7A, ZCCHC7, ZER1, ZFAND6, ZFR, ZFYVE28, ZMYM2, ZMYND8, ZNF280D, ZNF609, ZNF623, ZNF638, ZNF644, ZNF804B, ZNFX1, ZNRF1, ZZZ3

Down-regulated or lower (498):
AAK1, ABCA7, ABHD2, ACACA, ACADM, ACAP2, ACBD3, ACBD6, ACSM3, ADAMTS3, ADGRB3, AGO1, AHCYL2, AK1, AK2, ALPK1, AMOTL1, ANAPC5, ANGPT1, ANKRD11, ANKRD13A, AP3B1, APRT, ARF4, ARHGAP11B,
ARHGAP24, ARID1A, ARID1B, ARIH1, ARIH2, ARPC2, ASF1B, ASH1L, ASPM, ATAD2B, ATAD5, ATF7IP2, ATG10, ATP11B, ATP1B3, ATP2A2, ATP5F1C, ATP5F1D, ATP6V0A2, ATP6V0E1, BAZ1A, BBS4, BFAR, BICD1, BICRAL,
BIRC2, BLTP2, BRCA1, BRD4, BRIP1, BUB1, CAB39, CALR, CANX, CAPRIN1, CAPZB, CCT4, CD46, CD81, CDC14A, CDK12, CDYL, CENPE, CENPF, CENPK, CENPP, CEP83, CEP85, CERS6, CERT1,
CHML, CHST11, CLASP2, CLIP2, CLN6, CLTC, CNTNAP2, CNTRL, COP1, COPE, COX5A, COXFA4, CREBBP, CSDE1, CTBP2, CTDSPL, CTDSPL2, CUTA, CYB5B, DARS1, DBF4, DCAF1, DCAF10, DCTN5, DDOST,
DDX39B, DDX46, DDX6, DGCR2, DHCR24, DHDDS, DHRS7B, DIAPH1, DIAPH3, DLG1, DMD, DNA2, DNM2, DNPEP, DTNBP1, DYNC1LI1, ECHDC1, ECPAS, EEA1, EIF1, EIF2S2, EIF2S3, EIF3H, EIF3I, EIF4B,
EIF4G1, ELOVL5, ELOVL6, EML4, ENO1, ENOSF1, EPRS1, ERO1A, EVL, EXT1, FAM178B, FAM184A, FAM222B, FANCA, FANCL, FBXO11, FBXO42, FGF13, FHIT, FKBP5, FNBP4, FNDC3B, FOXP1, FUBP3, GAPDH,
GATB, GCLC, GCLM, GCN1, GDA, GGA2, GINM1, GLYAT, GMPR, GNAQ, GNB1, GNGT1, GNL2, GOLGA4, GOLM2, GOPC, GRB2, GSK3B, GTF2F2, GTF2I, H2AC6, H2BC11, H3-3B, HACE1, HBE1,
HBS1L, HEATR1, HEATR5B, HERC1, HIP1, HIPK2, HLCS, HMGCR, HMMR, HNRNPD, HNRNPR, HNRNPU, HSP90AA1, HSPA5, HYCC1, IMMT, IPO7, IQGAP1, ITFG1, JAK2, JARID2, KANSL1, KATNBL1, KCTD11, KCTD20,
KDM1A, KDM4C, KEAP1, KHDRBS1, KIF14, KIF2C, KIF4A, KMT2A, KMT2C, KNTC1, KPNB1, KRIT1, L2HGDH, LARP1, LARS2, LBR, LCLAT1, LETMD1, LIAS, LIN28B, LIN52, LMAN1, LMBR1, LSM14A, LTBP4,
MACC1, MACF1, MAGT1, MAN1A1, MAP1B, MAP3K20, MAP4K4, MAP7D3, MAPK14, MAU2, MCAM, MCPH1, MEF2C, METTL8, MFN2, MGAT5, MKLN1, MLLT10, MMP12, MND1, MPZL1, MRPL20, MSN, MTCL2, MTDH,
MUSK, NAA50, NAE1, NAP1L1, NAPG, NASP, NCALD, NCAM2, NCAPG2, NCOA1, NCOA3, NDUFA10, NDUFAF6, NDUFS1, NEK1, NEMP1, NETO2, NIBAN1, NLK, NOL10, NOL11, NOP58, NPAT, NSD2, NT5DC1,
NUFIP2, NUP107, NUP205, NUP214, NUS1, NVL, OPHN1, OXR1, PABPC1, PAFAH1B2, PAICS, PARG, PBRM1, PCDH9, PCDHB16, PDIA3, PDSS1, PDXDC1, PDXK, PDZD8, PELI1, PHC3, PHF14, PICALM, PIGU,
PIK3CB, PKN3, PKP4, PLCB1, PLCD1, POLA1, POT1, PPIB, PPIP5K2, PPM1D, PPM1G, PPM1H, PPP1CA, PPP1R12A, PPP1R12B, PPP2R2A, PPP2R5C, PRIM2, PRKCA, PRKCB, PRKDC, PRKRIP1, PRPF40B, PRR14L, PRRC2C,
PSMA1, PSMA3, PSMA7, PSMB2, PSME4, PTGES3, PTK2B, PTMA, PTPN2, PUM3, RAB11A, RAB33B, RAB7A, RABEP2, RAD21, RAD23B, RALY, RASA2, RBM33, RBM6, RC3H1, RCC1, REDIC1, REV3L, RFC2,
RFWD3, RHOH, RIPOR3, RNASE3, RNGTT, RPL15, RPL18, RPL30, RPL35A, RPL4, RPLP0, RPLP1, RPN2, RPS11, RPS15, RPS18, RRM1, RSL24D1, S100PBP, SARAF, SCAF8, SCD, SEH1L, SENP5, SERBP1,
SERF2, SERINC5, SESN2, SET, SETD3, SF3A3, SFPQ, SHPRH, SLC19A1, SLC1A5, SLC25A2, SLC25A21, SLC25A33, SLC2A3, SLC38A1, SLC39A11, SLC3A2, SLC7A11, SLTM, SMAD3, SMC4, SMC6, SMG6, SMURF1, SNRNP40,
SNRPA, SP3, SPAST, SPPL3, SPRED2, SPTBN1, SPTLC2, SRP72, SRPK2, SRRM2, SSBP3, ST3GAL3, STAG2, STIL, STK4, SUPT3H, SYT10, SZRD1, TAC4, TAF2, TAF3, TAOK1, TAPBP, TASOR2, TBC1D5,
TBCE, TBPL1, TBX18, TCAIM, TCERG1, TEX10, TFCP2, TFRC, TGOLN2, THUMPD1, TLN1, TMEM123, TMEM181, TNFRSF10A, TNPO2, TNRC18, TOP2A, TOPBP1, TPST2, TPT1, TPX2, TRA2A, TRAK1, TRAPPC10, TRIM37,
TRIP12, TRUB2, TSC22D2, TTC7B, TUBB, TUSC3, TXNIP, TXNRD1, TYW1, UBE2E1, UBE2Z, UBE3A, UBE4B, UBR4, UBTF, UCK2, UGGT2, UHRF2, UPF3B, USP15, USP6NL, UVRAG, VMP1, VPS13C, VPS13D,
VRK2, WASF2, WDFY2, WDR1, WDR33, WDR45B, WWOX, XPC, XPO1, XPO5, XPOT, XRCC5, XRRA1, YWHAG, ZKSCAN1, ZMYM4, ZNF175, ZNF33A, ZNF431, ZNF445, ZNF721, ZNF83, ZRANB3

Set: K562 MK-0752 10NM 24H
